Organism: Homo sapiens
Source: Enrichr library LINCS L1000 Chem Pert
Set type: genes differentially expressed after treatment with a drug or compound
Resource: https://clue.io/

Up-regulated or higher (68):
- PXMP2 (peroxisomal membrane protein 2)
- EHMT1 (euchromatic histone lysine methyltransferase 1)
- CDKN2D (cyclin dependent kinase inhibitor 2D)
- HLA-DQB1 (major histocompatibility complex, class II, DQ beta 1)
- BAZ2A (bromodomain adjacent to zinc finger domain 2A)
- ALOX5AP (arachidonate 5-lipoxygenase activating protein)
- CARMIL1 (capping protein regulator and myosin 1 linker 1)
- APEH (acylaminoacyl-peptide hydrolase)
- DNAJB4 (DnaJ heat shock protein family (Hsp40) member B4)
- NR0B1 (nuclear receptor subfamily 0 group B member 1)
- PGGT1B (protein geranylgeranyltransferase type I subunit beta)
- IGF2R (insulin like growth factor 2 receptor)
- CCDC144A (coiled-coil domain containing 144A)
- ITGA10 (integrin subunit alpha 10)
- SASH3 (SAM and SH3 domain containing 3)
- H2BC8 (H2B clustered histone 8)
- NOLC1 (nucleolar and coiled-body phosphoprotein 1)
- ACO2 (aconitase 2)
- MAGOHB (mago homolog B, exon junction complex subunit)
- CASP6 (caspase 6)
- TALDO1 (transaldolase 1)
- AMACR (alpha-methylacyl-CoA racemase)
- DDX4 (DEAD-box helicase 4)
- DBI (diazepam binding inhibitor, acyl-CoA binding protein)
- PIGH (phosphatidylinositol glycan anchor biosynthesis class H)
- ITSN1 (intersectin 1)
- TANC2 (tetratricopeptide repeat, ankyrin repeat and coiled-coil containing 2)
- NR0B2 (nuclear receptor subfamily 0 group B member 2)
- B4GALT1 (beta-1,4-galactosyltransferase 1)
- NOP16 (NOP16 nucleolar protein)
- DTNA (dystrobrevin alpha)
- KCND3 (potassium voltage-gated channel subfamily D member 3)
- ZNF148 (zinc finger protein 148)
- ITGA1 (integrin subunit alpha 1)
- ECEL1 (endothelin converting enzyme like 1)
- ASB4 (ankyrin repeat and SOCS box containing 4)
- IGFALS (insulin like growth factor binding protein acid labile subunit)
- FKBP1A (FKBP prolyl isomerase 1A)
- ADRA1A (adrenoceptor alpha 1A)
- ATN1 (atrophin 1)
- RAB21 (RAB21, member RAS oncogene family)
- JUN (Jun proto-oncogene, AP-1 transcription factor subunit)
- ESR1 (estrogen receptor 1)
- NTRK2 (neurotrophic receptor tyrosine kinase 2)
- GOLGA2 (golgin A2)
- GAR1 (GAR1 ribonucleoprotein)
- BHLHE40 (basic helix-loop-helix family member e40)
- PROS1 (protein S)
- TNK2 (tyrosine kinase non receptor 2)
- IPO9 (importin 9)
- EI24 (EI24 autophagy associated transmembrane protein)
- HAVCR1 (hepatitis A virus cellular receptor 1)
- PLS1 (plastin 1)
- AKT1 (AKT serine/threonine kinase 1)
- FUBP1 (far upstream element binding protein 1)
- SNX6 (sorting nexin 6)
- CCL5 (C-C motif chemokine ligand 5)
- EIF5A (eukaryotic translation initiation factor 5A)
- PPFIBP2 (PPFIB scaffold protein 2)
- CTSL (cathepsin L)
- IL16 (interleukin 16)
- CYP39A1 (cytochrome P450 family 39 subfamily A member 1)
- CLEC7A (C-type lectin domain containing 7A)
- KIF1B (kinesin family member 1B)
- DR1 (down-regulator of transcription 1)
- ANK2 (ankyrin 2)
- CDK10 (cyclin dependent kinase 10)
- AGK (acylglycerol kinase)

Down-regulated or lower (14):
- ADAMTS8 (ADAM metallopeptidase with thrombospondin type 1 motif 8)
- ALDH6A1 (aldehyde dehydrogenase 6 family member A1)
- ANO1 (anoctamin 1)
- B3GNT1
- BAHD1 (bromo adjacent homology domain containing 1)
- CACNG4 (calcium voltage-gated channel auxiliary subunit gamma 4)
- CACNG5 (calcium voltage-gated channel auxiliary subunit gamma 5)
- CD24 (CD24 molecule)
- FAM120A (family with sequence similarity 120 member A)
- HNRNPDL (heterogeneous nuclear ribonucleoprotein D like)
- IFNA2 (interferon alpha 2)
- NOSIP (nitric oxide synthase interacting protein)
- SFN (stratifin)
- TCF3 (transcription factor 3)

Gene set: CPC004 MCF7 6H-BRD-K77830450 (forskolin)-10.0
